Organism: Rattus norvegicus
Source: Enrichr library DrugMatrix
Set type: genes differentially expressed in rat or human cells and tissues after a compound
Resource: https://ntp.niehs.nih.gov/drugmatrix/

Up-regulated or higher (338):
Ube2b, Spp2, Sstr2, Atp5f1d, Fh, Eif5, Rbm25l1, Polg2, Nfib, Dgat2, Ssr2, Acads, Fam162a, Cavin3, Enpp2, Clec4f, Stard7, Ccdc47, Psma4, Ghdc, Cyb5a, Slc40a1, Lrpprc, Asxl1, Lrrc57,
Eif2s1, Ndufb7, Calm3, Creg1, Tprg1l, Slpi, Tnf, Msrb1, Epcam, Exosc4, Popdc2, Mrps12, Pgk1, Lypla2, Serpini2, Nqo1, Acsl4, Scarb1, Ccdc86, Arg1, Phb2, RGD1563521, Psmc1, Rps17, Fam98a,
Ugt2b15, Dusp2, Rdh7, Acadm, Ubqln1, Ahcy, Ptpn7, Fads2, Spsb1, Hspe1, Atp6v0b, Wdr12, Slc48a1, Abcc3, Fth1, Ca5a, Tmem97, Pbld1, Gch1, Sod2, Mrps35, Msmo1, LOC120102456, Akr1d1, Col4a1,
Dars1, Hmox1, Gars1, Sh2b1, Ccng1, Npc2, Cyp51, RGD1564906, Pld2, Atp5f1a, Gclm, Tollip, Gstp1, Asic3, Degs1, Mtarc2, Rps6, Psmd3, Pcbp1, Macrod1, C1qbp, Araf, Ugdh, Capn15, Ndufs2,
Slk, Nme2, Slc7a12, Aox1, Mocs1, Srm, Mvk, Gsta2, Rab5if, Rbis, Selenbp1, Rhoc, Pold4, Faap24, Prdx1, Ube2g2, Tbce, Gsr, Mgmt, Ftcd, Cyp7a1, Nupr1, Sumo3, Pigr, LOC302085,
Rack1, Furin, Eif3a, Hmgn1, Psmd11, Psmb3, Nploc4, Psmb7, Psat1, Gadd45a, Cisd3, Cdh17, Nap1l4, Gda, Pklr, Pip5k1c, Iars1, Pcmtd2, Alpk3, Ywhag, Cyp2c6, Anapc2, Ltbp4, Slc22a18, Pmm2,
Ung, Reep6, Alas1, Ninj1, Immt, Kcna2, Pebp1, Nsun2, Timm8a1, P2rx2, Urah, Crym, Ndufs7, Me1, Bri3, Echdc1, Timm10, Sars1, Smad5, Hmga2, Hsd17b6, Ubr7, Hprt1, Plpp2, Vrk3,
Rbbp7, Pgls, Apoa2, Slc10a1, Fetub, Rai14, Cisd1, Afg3l2, Ubr4, Chst10, Akr1c14, Acox1, Sec31a, Kti12, Perp, Gstm1, Gsta3, Tmem14c, Gclc, Akr7a3, Psmd4, Cyp1a2, Gpha2, Pacc1, Kgd4, Pnpla2,
Adh1c, Kcnt1, Upb1, Sod1, Mgat3, Capn9, Idi1, Palmd, Leng9, Ppif, RGD1565157, Atad3a, Cdv3l1, Pgrmc1, Acaa2, Ap2m1, Ppa1, Ctsl, Dynll2, Apcs, Ptgr1, Ldha, Dsp, Pon1, Timm13,
Strn4, Tsku, Fads1, Ppp2r1b, Mrpl17, Usp14, Tfrc, Ppm1f, Cltc, Nipsnap1, Hrg, Txn1, Rrp7a, Shmt2, Itih3, Uqcrc2, Arhgef12, Stard10, Slc3a2, Pgap6, Csad, Fmo1, Atp5mc2, Hikeshi, Mrps30,
Ddx24, Ca2, Wbp2, Banf1, Pabir1, Ephx1, Mtrf1l, Spon2, Slc22a1, Hspb8, Rpsa, Ibsp, Itpa, Asgr1, Acaa1b, Pgam1, Rps8, Tln2, Trnt1, Hspa8, Sptbn1, Nedd8, Phlda3, Cyp2e1, Ipo4,
Vps51, Katnbl1, Mrps5, Dcxr, Fahd2a, Gbe1, Ddc, Ncln, Sec11a, Acss2, Psma6, Glod5, Lage3, Mbl1, Ran, Mgst1, Rps20, Gpat4, Tmub1, Akap4, Ppcs, Ugp2, UGT1A6, Thada, Gstt3,
Fkbp1a, Rnf10, Papss1, Xpo4, Eif4ebp1, Adipor2, Rpl39, Psma5, Kmt2b, Psmd2, Mif, Pdlim1, Rps3a, Atp5mc3, Dapk1, Mfn2, Sult1e1, Tubb4b, Ybx3, Samm50, Rpl6, Acta2, Cfl1, Tcp1, Jagn1,
Lamp1, Pcsk6, Sephs2, Hmgcr, Apoe, Usp2, Canx, Bkgd, Serpina10, Man2a1, Pmvk, Ces1c

Down-regulated or lower (262):
Abcb11, Abhd14b, Acadl, Acly, Acox2, Acsl1, Adh4, Adi1, Adtrp, Alad, Alas2, Alb, Aldh3a2, Ang, Apoa1, Apoa5, Apoc1, Aqp5, Arf5, Arhgef28, Tat, Atosa, Atp5mc1, Atp5po, Avpr1a,
Azgp1, Baat, Bckdhb, Bsg, C1qb, C3, C4bpa, C4bpb, C9, Ca3, Carhsp1, Ccdc80, Ccl22, Ccl6, Cd302, Cd74, Cdc50a, Cdh1, Cdo1, Ceacam1, Cept1, Cfi, Churc1, Cib1, Clcn1,
Clpx, Cmbl, Cope, Cops9, Cox7b, Cp, Cpb2, Cpn1, Cpt1a, Crot, Cth, Ctsc, Cxcl12, Cxxc5, Cyp2a2, Cyp2c11, Cyp2c22, Cyp3a18, Cyp3a23-3a1, Depp1, Dhtkd1, Diaph1, Dmgdh, Dnajb9, Dnase1l3,
Dpyd, Dpys, Dram2, Eci3, Ehhadh, Eif2s2, Eif3h, Enpp3, Ephx2, Esd, F5, Fabp1, Fabp7, Fbp1, Fbxo9, Fbxw5, Fcna, Fgb, Fmc1, Fndc3a, Fst, G0s2, G6pc1, Gabarap, Gc,
Gjb1, Gk, Gls2, Glul, Gnmt, Grhpr, Grpel1, Gucy1b2, Hacd2, Hacl1, Hadh, Hal, Hand1, Hao2, Havcr1, Hnrnpm, Hp, Hpn, Hsbp1, Hsd17b10, HSD3B, Hspa5, Iah1, Icam1, Igfbp3,
Inhbe, Insig2, Isca2, Itih4, Kat2b, Khk, Klf15, Klkb1, Kmo, Lamp2, Lcat, Ldhal1, Lhpp, Lipc, LOC120101643, LOC498277, Mag, Mal2, Manf, Map2k5, Marveld1, Mcee, Mdh2, Mgat4b, Mpc1,
Mrps23, Mrps24, Mtarc1, Mxd4, Naxd, Ndufb10, Ndufb11, Ndufb8, Nfe2l2, Nit2, Nlgn2, Nr1h4, Nrep, Nt5e, Oaf, Orm1, Osgin1, Otc, P4hb, Pah, Park7, Pck1, Pdia3, Pdia5, Pdk1,
Pecr, Peli1, Pemt, Pfdn5, Pfkfb1, Plaat3, Plac8, Plbd1, Pnrc1, Pc, Ppp1ca, Ppp1r3c, Prdx4, Prelid1, Prkd3, Proc, Prph, Psme4, Pts, Pxmp2, Rab38, Rarres2, Rbp1, Rcbtb2, Rcl1,
Reln, Retsat, Rida, Rnase4, Rnf128, Rnf130, Rnls, Rpl10, Rpl12, Rpl32, Rps15, Rps19, Rps7-ps20, RT1-Da, Sar1b, Scp2, Sdc2, Sds, Selenop, Selenow, Serp1, Serpina3c, Serpina3m, Serpina3n, Serpind1,
Slc19a2, Slc39a8, Smim14, Sparc, Spcs3, Srd5a1, Ssr3, St3gal6, Stac3, Stmp1, Sub1, Sult2a1, Swi5, Tgoln2, Thap3, Tm4sf4, Tmbim6, Tmed7, Tmed9, Tmem176a, Tmem248, Tmem50a, Tpt1, Tram1, Tsc22d1,
Tyrobp, Unc5a, Uqcrh, Use1, Vdac2, Vkorc1, Vtn, Wbp1l, Wfdc2, Yrdc, Zfp36l1, Zfyve21

Gene list: Sodium Arsenite-30 mg/kg in Saline-Rat-Liver-1d
